Polycomb Methylation-Independent Roles Activator GSE107781 1
Homo sapiens, Enrichr library RNAseq Automatic GEO Signatures Human

Study: GSE107781
Set type: genes differentially expressed between conditions of a GEO RNA-seq study

Up-regulated or higher (250):
AASS, ABAT, ABCC4, ACOX2, ACSL1, ACSL3, ADAM10, ADAMTS1, ADM2, AGR2, AKAP9, ALCAM, ALDH1A3, ALDH4A1, AMACR, AP000769.1, APLP2, APP, AQP3, ARHGAP28, ARMCX3, ARSD, ASAH1, ATP1A1, ATP1B1,
AZGP1, BAMBI, BBX, BCAM, BCAP29, BICD2, BMPR1B, BTG1, C1orf21, CANT1, CCDC9B, CCPG1, CD63, CD9, CDC42EP3, CDKN1A, CEMIP2, CERS4, CHPF2, CHST2, CLU, COL12A1, COL4A5, CREB3L4, CRISP3,
CSGALNACT1, CTSD, CXCL12, CYP4F8, DDIT4, DHRS3, DHRS7, DIPK2A, DNAJC3, EDEM3, EFNA1, EFNA5, ELL2, ELOVL5, ENC1, EPHA3, ERLEC1, ERN1, FAM135A, FAT1, FKBP5, FN1, FOSL2, FOXO3, FURIN,
FXYD3, GAA, GADD45G, GALNS, GALNT2, GALNT7, GDF15, GNAQ, GNS, GOLGA8A, GOLGA8B, GOLGB1, GOLM1, GREB1, GRHL2, GRIN3A, GRN, GUCY1A1, H1-2, H2AC19, H2BC18, H2BC21, H2BC4, H2BC5, H4C8,
H6PD, HERPUD1, HID1, HLA-B, HMGCS2, HPN, HSP90B1, HSPA5, HYOU1, IGF1R, IGFBP3, IRS2, ITGA3, ITGA5, ITGB1, JAG1, KCNMA1, KCNN2, KDM5B, KDM6B, KIAA0319L, KLK2, KLK3, KLK4, KRT18,
KRT8, LAMC1, LIFR, LPL, LRIG1, LRP10, MAF, MAGED1, MALT1, MAN2B2, MANSC1, MAP2, MEGF8, MFSD6, MIA3, MICAL1, MTHFR, MYO15B, NAALADL2, NDRG1, NEU1, NFE2L1, NFIB, NIBAN1, NKX3-1,
NMNAT2, NPPC, NPTXR, NR4A1, NRP1, ODC1, P4HB, PAM, PCDH1, PDCD4, PEG10, PGC, PLEKHA6, PLK2, PLOD2, PLXDC2, PLXNB3, PMEPA1, POLD4, PRKCD, PRSS8, PSAP, PTGFR, PTPRM, PXDN,
QSOX1, RGL2, RHOU, RIPK4, RPS6KA3, RSRP1, RUNX1, S1PR3, SACS, SAT1, SCARB2, SDC2, SDC3, SDC4, SECISBP2L, SEL1L, SEL1L3, SELENOP, SEMA3C, SEMA4A, SEMG2, SERINC1, SERINC2, SESN3, SGK1,
SIDT2, SLC10A7, SLC22A23, SLC25A29, SLC38A10, SLC45A3, SLC4A4, SLPI, SMIM14, SMS, SOCS2, SORT1, SOX9, SRPRA, STEAP4, STXBP5, SUN2, SYT4, TBC1D8, TGFB2, THBS1, THNSL2, TMC4, TMED3, TMEM106B,
TMEM45B, TMEM63B, TMPRSS2, TNFRSF19, TOB1, TOM1L2, TP53INP1, TP53INP2, TRIB2, TRPM8, TSC22D1, TSC22D3, TSPAN1, TTC39A, TXNIP, VASN, VEGFA, VSIG10L, WBP1L, WFS1, XBP1, YPEL2, ZG16B, ZNF827, ZNF862

Down-regulated or lower (250):
HSPH1, HSPD1, WDR76, TK1, KPNA2, KIF23, TMPO, SMC2, TUBG1, SLC25A19, XPO1, MCM4, DLGAP5, CDCA8, CHAF1A, CCNA2, CDCA4, CCNF, UHRF1, TIMELESS, MCM8, NFIX, TFDP1, TCOF1, SSRP1,
KIF11, NSD2, CAD, RAD54L, ZNF367, PHGDH, DUSP9, MELK, CISD3, GEMIN4, TOP2A, KIF20A, NUP188, SLC7A5, DHX36, CCNB1, RANGAP1, MTCL2, TCF19, CDCA3, CCDC86, GINS1, APLN, SMC4, PSAT1,
SHCBP1, IPO5, UBR7, PCNA, AURKB, CIT, SLC7A2, AURKA, ANLN, XRCC3, C2orf72, GAMT, TUBB, CDC25B, SEPTIN11, NUCLEOLIN, SLBP, PARPBP, TXNRD1, MT2A, NUP62, PPIF, PLK1, ALYREF, MCMBP,
MDC1, MEX3D, ARHGAP11A, RANBP1, PKMYT1, SUPT16H, TOPBP1, CDC20, HNRNPAB, CSE1L, NASP, TACC3, UBE2C, ESCO2, NCAPG, CDK1, HMMR, HMGB2, DEPDC1, ZWINT, TPX2, EXO1, CKB, FBL, PAICS,
ASPH, MAD2L1, TONSL, ANP32B, BARD1, DNMT1, RFC3, SPC24, HSPA1B, RNASEH2A, KIF4A, ECT2, MFHAS1, SACK1D, NUSAP1, NT5DC2, CHEK1, HSPB1, CDCA5, LMNB1, DCTPP1, PTBP1, PRUNE2, FEN1, MYBL2,
CDC45, UBE2T, MRPL4, ASF1B, MCM2, TTLL12, RFC5, NUP153, SKA3, KANK2, UBE2S, SLC25A10, SPAG5, KIFC1, FIGNL1, WDHD1, LRRC58, UNG, MTHFD1, RAI14, CENPO, GPX4, FOXM1, GRB10, E2F1,
CLSPN, BRCA1, RASSF3, MKI67, HMGB1, DYNC2I2, ITPRID2, GTSE1, STXBP5L, FANCG, CCNB2, NAP1L1, DSCC1, MCM6, TYMS, AC010970.2, KIF22, MSH6, CENPE, CHPT1, MCM10, DEK, KNTC1, GNB4, RACGAP1,
STMN1, KNL1, ESPL1, TRAP1, PRC1, KIF14, DDX21, ILF3, CKAP5, WDR62, TRIP13, BIRC5, AHCTF1, CDT1, RCC1, ATIC, H2AX, BUB1B, CHAF1B, CENPF, EPHX1, POLD1, PTMA, ISYNA1, TTF2,
POLQ, NOLC1, SKP2, NOP14, TUBA1B, NDC80, SDC1, SAPCD2, ALDH1B1, CDR2L, MCM7, ORC1, IGF1, SMC3, CDC6, MCM5, PER3, KHSRP, TRIB3, MYO19, GINS4, FANCI, KIF2C, MCM3, HMGA1,
TUBA4A, PARP1, PPM1G, ATAD2, NCAPG2, LMNB2, CEP55, CDC25A, CDCA2, RRM2, HLTF, IPO7, RRM1, USP1, NCAPH, TRIM14, TUBA1C, MTHFD2, SLC29A1, DDC, NCAPD2, SPART, BUB1, DLAT, PKN1
